Gene list: CRCGN014_HEPG2_24H:F02
Species: Homo sapiens
Database: Harmonizome dataset Carcinogenome Chemical Perturbation Carcinogenicity Signatures
Description: methyl parathion 40.0 um perturbation at 24 h in HEPG2 (Carcinogenome)
Set type: small molecule perturbation
Association: gene-small molecule perturbation associations by differential expression of gene following small molecule perturbation
Measurement: gene expression by L1000 assay

Increased expression (62):
- CCL2 (C-C motif chemokine ligand 2)
- DYNLT3 (dynein light chain Tctex-type 3)
- TIAM1 (TIAM Rac1 associated GEF 1)
- CGRRF1 (cell growth regulator with ring finger domain 1)
- AGL (amylo-alpha-1,6-glucosidase and 4-alpha-glucanotransferase)
- AMDHD2 (amidohydrolase domain containing 2)
- C2CD2 (C2 calcium dependent domain containing 2)
- CARMIL1 (capping protein regulator and myosin 1 linker 1)
- NOL3 (nucleolar protein 3)
- PLCB3 (phospholipase C beta 3)
- CHMP6 (charged multivesicular body protein 6)
- SYNE2 (spectrin repeat containing nuclear envelope protein 2)
- INPP4B (inositol polyphosphate-4-phosphatase type II B)
- MINDY1 (MINDY lysine 48 deubiquitinase 1)
- DYRK3 (dual specificity tyrosine phosphorylation regulated kinase 3)
- UBQLN2 (ubiquilin 2)
- GPER1 (G protein-coupled estrogen receptor 1)
- CBR3 (carbonyl reductase 3)
- RELB (RELB proto-oncogene, NF-kB subunit)
- IKZF1 (IKAROS family zinc finger 1)
- SQOR (sulfide quinone oxidoreductase)
- RRS1 (regulator of ribosome synthesis 1)
- ADRB2 (adrenoceptor beta 2)
- NR3C1 (nuclear receptor subfamily 3 group C member 1)
- HDGFL3 (HDGF like 3)
- DCUN1D4 (defective in cullin neddylation 1 domain containing 4)
- HERC6 (HECT and RLD domain containing E3 ubiquitin protein ligase family member 6)
- GATA3 (GATA binding protein 3)
- PNKP (polynucleotide kinase 3'-phosphatase)
- SRC (SRC proto-oncogene, non-receptor tyrosine kinase)
- P4HTM (prolyl 4-hydroxylase, transmembrane)
- TREM1 (triggering receptor expressed on myeloid cells 1)
- TAC4 (tachykinin precursor 4)
- NUP133 (nucleoporin 133)
- HOXA10 (homeobox A10)
- PMM2 (phosphomannomutase 2)
- DMXL1 (Dmx like 1)
- GPATCH8 (G-patch domain containing 8)
- CYCS (cytochrome c, somatic)
- GDF2 (growth differentiation factor 2)
- ADO (2-aminoethanethiol dioxygenase)
- PCDHB1 (protocadherin beta 1)
- KLHL12 (kelch like family member 12)
- SLC25A14 (solute carrier family 25 member 14)
- NEK11 (NIMA related kinase 11)
- PPP4R3B (protein phosphatase 4 regulatory subunit 3B)
- HROB (homologous recombination factor with OB-fold)
- TLE6 (TLE family member 6, subcortical maternal complex member)
- IKBKE (inhibitor of nuclear factor kappa B kinase subunit epsilon)
- CFAP44 (cilia and flagella associated protein 44)
- HAS2 (hyaluronan synthase 2)
- KCNQ4 (potassium voltage-gated channel subfamily Q member 4)
- KCNH4 (potassium voltage-gated channel subfamily H member 4)
- PRB4 (proline rich protein BstNI subfamily 4)
- CWC25 (CWC25 spliceosome associated protein)
- ALX1 (ALX homeobox 1)
- SLC75A1 (solute carrier family 75 member 1)
- CHST8 (carbohydrate sulfotransferase 8)
- IFNA13 (interferon alpha 13)
- ZBTB7B (zinc finger and BTB domain containing 7B)
- APBA1 (amyloid beta precursor protein binding family A member 1)
- TTBK2 (tau tubulin kinase 2)

Decreased expression (49):
TARBP1, HSD17B11, GDF15, LDHD, DSG2, TLCD3A, PCNA, TLE1, TM9SF3, ADI1, HMG20B, MAPK13, TRAP1, TRIB3, MRPS2, HSPB1, RPIA, PECR, LAP3, LSM5, C2CD5, KDM3A, SLC5A6, SCAND1, IARS2,
ZDHHC6, IDH1, DNAJA3, TSPAN4, CCNB2, LYPLA1, NCK1, CDC20, RGS2, THAP11, CCNB1, CHMP4B, CCDC86, RBM34, NGRN, POLR2I, TLR4, SNRPF, ISCU, HPCAL1, SLC4A1AP, HMGCS1, RFC2, TRIM8
